Gene set: CPC006 VCAP 24H-ku-0063794-10.0
Species: Homo sapiens
Database: Enrichr library LINCS L1000 Chem Pert
Set type: genes differentially expressed after treatment with a drug or compound
Resource: https://clue.io/

Up-regulated or higher (29):
- ADCY9 (adenylate cyclase 9)
- AKAP13 (A-kinase anchoring protein 13)
- AKAP9 (A-kinase anchoring protein 9)
- ALG12 (ALG12 alpha-1,6-mannosyltransferase)
- ALOX5AP (arachidonate 5-lipoxygenase activating protein)
- ANGEL2 (angel homolog 2)
- APOC4 (apolipoprotein C4)
- ARHGEF17 (Rho guanine nucleotide exchange factor 17)
- ASGR2 (asialoglycoprotein receptor 2)
- BRCA2 (BRCA2 DNA repair associated)
- CASP6 (caspase 6)
- CCNA2 (cyclin A2)
- COL19A1 (collagen type XIX alpha 1 chain)
- DPT (dermatopontin)
- ECH1 (enoyl-CoA hydratase 1)
- FUBP1 (far upstream element binding protein 1)
- GPHN (gephyrin)
- GPR161 (G protein-coupled receptor 161)
- GREM1 (gremlin 1, DAN family BMP antagonist)
- KLHL20 (kelch like family member 20)
- MCM3 (minichromosome maintenance complex component 3)
- MMP1 (matrix metallopeptidase 1)
- RAB27A (RAB27A, member RAS oncogene family)
- RPA1 (replication protein A1)
- SPR (sepiapterin reductase)
- SYNE2 (spectrin repeat containing nuclear envelope protein 2)
- TP53 (tumor protein p53)
- UGT8 (UDP glycosyltransferase 8)
- ZNF10 (zinc finger protein 10)

Down-regulated or lower (107):
TEDC2 CDK16 ALOX12B ADGRE3 STAT5B AKR1C1 GNB3 DNAJB4 PTK2 CASP1 DBN1 COX5B CLTC ATP6V0A1 KIFBP GK EP400 CIAO3 EIF4EBP1 DCAKD FXYD3 CDK2 ARHGAP26 CES3 SACK1E
AMD1 IL1B ADCY1 P4HA2 BZW1 GABRG2 EPS8L2 DNAH17 GPX1 CD86 CNOT4 PSME2 COL4A6 CIZ1 ANK3 CHMP6 GPX7 SMC4 ATP6AP2 COL5A1 DOCK6 DSG2 ACTB CA12 DDX19A
GPATCH3 GFER LDAH CHIC2 CHRNA3 ANKRD36BP2 ZC2HC1C COL18A1 BCL6 COASY ALOX12 ELMO1 BMP1 CLTA PTGER4 ITGB5 NOTCH1 BATF ALAD CNIH1 GUCA2B ARHGAP28 ADRB2 H2AC6 AMH
TRMT5 KCNJ12 TIMM17B ASNS DUSP3 MSH6 NOX1 ASB1 FOLH1 GFI1B ANKRD12 DAXX CALR DNAJC9 EED ARSB TRAM2 ANXA11 TENT4A MYL9 CDC16 CHRNA4 ATP6V1D CDH18 ARL1
ADGRA2 PTPRC WASHC3 GPM6A GUCY1A2 TRPM3 UBE3B
